Gallic acid_Panc 03.27
Homo sapiens, Harmonizome dataset Tahoe Therapeutics Tahoe 100M Perturbation Atlas

Gallic acid perturbation in Panc 03.27 cell line (Tahoe Therapeutics)

Set type: drug perturbation
Association: gene-drug perturbation associations by differential expression of gene following drug perturbation
Measurement: gene expression by RNA-seq

Increased expression (100):
POTEF MACF1 ACTG1 RIMKLB AHNAK DSPP TXNIP VEGFA YWHAZ MYL6 RPS12 LAMB3 AKAP12 HSP90AB1 MAP4K4 ITPR3 LOC102724023 CTNNB1 PCBP2 ENO1 RPS3 ABTB2 SMOC1 RPL23 RPL37A
BCAR3 NAV2 HIVEP2 RPL3 MYO5B MYH9 MCL1 C3 EEF2 TBC1D8 SPTBN1 NPM1 SLC2A1 HSP90AA1 PABPC1 ENO2 BZW1 MT2A B3GNT5 AFDN APLP2 TGM2 TACSTD2 FTH1 ELF3
RPS8 IFI27 HNRNPA1 DNAJC5 EEF1A1 HSPA8 NR3C1 HNRNPU RPL27 PPP1R15A AREG BNIP3 CD55 FTL LMO7 DIAPH1 EIF4G2 RPS17 SH3KBP1 TNIP1 BIRC3 TANC2 ADAMTS9 OPTN BCL9L
PPFIBP1 JUP AHNAK2 BRD4 KLF6 SOX4 ERRFI1 EIF3A PTPN12 ST14 RPS2 TPM3 EIF4B SOX9 EZR BRD2 PCDH1 SRRM2 DDIT4 PITPNC1 RPS19 JARID2 ZFP36L1 KRT19 PLAUR

Decreased expression (100):
- GAPDH (glyceraldehyde-3-phosphate dehydrogenase)
- HSPA5 (heat shock protein family A (Hsp70) member 5)
- MAML2 (mastermind like transcriptional coactivator 2)
- EMP1 (epithelial membrane protein 1)
- VCL (vinculin)
- FUT8 (fucosyltransferase 8)
- TM4SF1 (transmembrane 4 L six family member 1)
- EPS8 (EGFR pathway substrate 8, signaling adaptor)
- NF1 (neurofibromin 1)
- DLG1 (discs large MAGUK scaffold protein 1)
- HSP90B1 (heat shock protein 90 beta family member 1)
- ASPH (aspartate beta-hydroxylase)
- DIAPH3 (diaphanous related formin 3)
- LAMA4 (laminin subunit alpha 4)
- ZBTB20 (zinc finger and BTB domain containing 20)
- RUNX1 (RUNX family transcription factor 1)
- ARHGEF28 (Rho guanine nucleotide exchange factor 28)
- SMURF2 (SMAD specific E3 ubiquitin protein ligase 2)
- ANKRD10 (ankyrin repeat domain 10)
- CD2AP (CD2 associated protein)
- ANXA2 (annexin A2)
- SMC4 (structural maintenance of chromosomes 4)
- OSBPL3 (oxysterol binding protein like 3)
- CANX (calnexin)
- TNFRSF21 (TNF receptor superfamily member 21)
- TMEM123 (transmembrane protein 123)
- CAV1 (caveolin 1)
- F3 (coagulation factor III, tissue factor)
- HLA-B (major histocompatibility complex, class I, B)
- PDLIM5 (PDZ and LIM domain 5)
- TPT1 (tumor protein, translationally-controlled 1)
- ANLN (anillin, actin binding protein)
- IGFBP3 (insulin like growth factor binding protein 3)
- NT5C2 (5'-nucleotidase, cytosolic II)
- KDM3A (lysine demethylase 3A)
- MECOM (MDS1 and EVI1 complex locus)
- FRMD5 (FERM domain containing 5)
- DPYD (dihydropyrimidine dehydrogenase)
- AP3B1 (adaptor related protein complex 3 subunit beta 1)
- INPP4B (inositol polyphosphate-4-phosphatase type II B)
- RBM39 (RNA binding motif protein 39)
- MBNL2 (muscleblind like splicing regulator 2)
- NCOA7 (nuclear receptor coactivator 7)
- TRIO (trio Rho guanine nucleotide exchange factor)
- NCEH1 (neutral cholesterol ester hydrolase 1)
- TMSB10 (thymosin beta 10)
- PLSCR1 (phospholipid scramblase 1)
- EHF (ETS homologous factor)
- ARID4B (AT-rich interaction domain 4B)
- ALCAM (activated leukocyte cell adhesion molecule)
- HLA-E (major histocompatibility complex, class I, E)
- RPS24 (ribosomal protein S24)
- SLC20A2 (solute carrier family 20 member 2)
- HLA-C (major histocompatibility complex, class I, C)
- AP2B1 (adaptor related protein complex 2 subunit beta 1)
- UBC (ubiquitin C)
- WSB1 (WD repeat and SOCS box containing 1)
- FN1 (fibronectin 1)
- CALM2 (calmodulin 2)
- RAD51B (RAD51 paralog B)
- SAV1 (salvador family WW domain containing protein 1)
- CTNND1 (catenin delta 1)
- RTN4 (reticulon 4)
- RAB11FIP1 (RAB11 family interacting protein 1)
- ITGBL1 (integrin subunit beta like 1)
- SAMD12 (sterile alpha motif domain containing 12)
- PAN3 (poly(A) specific ribonuclease subunit PAN3)
- IL1RAP (interleukin 1 receptor accessory protein)
- RASAL2 (RAS protein activator like 2)
- ECT2 (epithelial cell transforming 2)
- ADGRG6 (adhesion G protein-coupled receptor G6)
- BRIP1 (BRCA1 interacting DNA helicase 1)
- EGR1 (early growth response 1)
- LY6E (lymphocyte antigen 6 family member E)
- MBD5 (methyl-CpG binding domain protein 5)
- GOLGA4 (golgin A4)
- MYOF (myoferlin)
- RAD21 (RAD21 cohesin complex component)
- SMYD3 (SET and MYND domain containing 3)
- CDK6 (cyclin dependent kinase 6)
- IMMP2L (inner mitochondrial membrane peptidase subunit 2)
- ASAP1 (ArfGAP with SH3 domain, ankyrin repeat and PH domain 1)
- TAS2R14 (taste 2 receptor member 14)
- IL6ST (interleukin 6 cytokine family signal transducer)
- MARCHF6 (membrane associated ring-CH-type finger 6)
- SEC31A (SEC31 homolog A, COPII component)
- OSMR (oncostatin M receptor)
- EGFR (epidermal growth factor receptor)
- RPS15 (ribosomal protein S15)
- RAB1A (RAB1A, member RAS oncogene family)
- PHLDB2 (pleckstrin homology like domain family B member 2)
- HDLBP (high density lipoprotein binding protein)
- SORBS2 (sorbin and SH3 domain containing 2)
- NFAT5 (nuclear factor of activated T cells 5)
- HNRNPA2B1 (heterogeneous nuclear ribonucleoprotein A2/B1)
- DLC1 (DLC1 Rho GTPase activating protein)
- CASK (calcium/calmodulin dependent serine protein kinase)
- ERO1A (endoplasmic reticulum oxidoreductase 1 alpha)
- ARL6IP1 (ARL6 interacting reticulophagy regulator 1)
- ARHGAP29 (Rho GTPase activating protein 29)
